Organism: Homo sapiens
Source: Enrichr library Sciplex Drug Perturbation Signatures 2025
Set type: genes differentially expressed after treatment with a drug or compound
Resource: https://jaspar.elixir.no/

Up-regulated or higher (500):
AAK1, ABCC4, ABCG2, ABHD3, ABL2, ABTB3, ACACA, ACSL3, ACTG1, ACTN4, AFG2A, AGAP1, AKR1B10, AKR1C2, AKR1C3, ALDH3A1, ALDH3B1, ANKFY1, ANKRD28, ANKRD36, ANKS1B, ANLN, ANXA4, AOPEP, AP2A1,
ARB2A, ARF1, ARFGEF2, ARHGAP18, ARHGAP32, ARHGDIA, ARL4C, ARPC2, ARPC3, ASAP1, ASH1L, ASPH, ASTN2, ATP5F1B, ATPAF2, AURKA, AURKAIP1, AZIN1, B4GALT4, B4GALT5, BAZ1B, BBX, BCAS3, BICD1, BICDL1,
BIRC6, BLTP3B, BLVRB, BOD1L1, BPTF, BTBD7, BUB1, BUB3, CALM1, CALU, CAP1, CAPNS1, CAVIN1, CBX5, CC2D2A, CCT3, CD99L2, CDK17, CDK5RAP2, CDK6, CDS2, CDYL, CEACAM6, CELF1, CELSR1,
CEMIP2, CENPB, CENPF, CEP104, CEP170, CEP350, CEP83, CHD1L, CHD9, CHMP2B, CLIP1, CNNM1, COL5A2, COMMD1, COQ8B, CORO2A, COX8A, CPAP, CPEB2, CPLANE1, CPLX2, CREB1, CREBBP, CSDE1, CSE1L,
CTDSPL, CUL4A, DBF4B, DCBLD2, DCLK2, DDB2, DDX6, DEK, DENND11, DFFA, DHX15, DHX29, DLG1, DLGAP5, DNAJC10, DNM1, DNM2, DSCAM, DST, DTX2, DUT, E2F7, EEA1, EFR3A, EGLN1,
EIF4B, EIF4G2, EIF4G3, EP300, ERC1, ERC2, ERCC6L2, ERLIN1, ESF1, ETF1, EXOSC1, EXT1, FAM168A, FAM193A, FANCI, FARS2, FBXW11, FBXW7, FCHSD2, FLNA, FMNL2, FNIP1, FRYL, FUS, FXYD5,
FYCO1, GABRB3, GALNT1, GAPDH, GARRE1, GCNT2, GFOD1, GFOD2, GLIS3, GNA13, GNPDA1, GOSR1, GPX1, GPX2, GRB2, GSK3B, GSTP1, GTF2A2, GTF2E2, GTF2I, GULP1, H3-3B, HADHA, HEATR1, HELLS,
HERC4, HLCS, HMMR, HNF1A, HNF4G, HNRNPK, HNRNPR, HNRNPU, HPCAL1, HSCB, HSF1, HSP90AA1, HSPA8, IDH1, IGF1R, IGFBP4, IGSF11, IKBIP, INTS2, IP6K1, IQGAP1, ITCH, KATNBL1, KCTD1, KDELR1,
KDM3B, KIAA0586, KIF1B, KIF20B, KIF3B, KIFBP, KPNA3, KPNB1, KRT18, KRT7, KRT8, KRT81, KTN1, LAMC1, LARP4B, LCORL, LDHA, LDHB, LRIG3, LRPAP1, LRRC23, MACF1, MAGI3, MAML3, MAP1B,
MAP2K5, MAP3K1, MAP3K5, MAP7, MAVS, MCM8, MCUR1, MDH2, MDM2, MED27, MEIS2, MFSD11, MFSD6, MGA, MGME1, MGST1, MICU1, MKI67, MKLN1, MLPH, MRTFB, MSI2, MSL1, MTHFD1L, MTX2,
MYEF2, MYL6, MYO5A, MYOF, NAV2, NAV3, NCOR1, NDUFAF5, NDUFC2, NEDD9, NFIB, NOP53, NOTCH3, NOVA1, NPM1, NR2F2, NRBP1, NRCAM, NSMCE2, NTPCR, NUCKS1, NUDT9, NUP155, NUP160, NUP88,
OAZ1, OSBPL9, PAFAH1B2, PAPOLG, PARD3, PARN, PATJ, PCBP2, PCDH9, PCDHB16, PCM1, PCYT1A, PDCD11, PDE10A, PDE3A, PDE4B, PDE7B, PDE8B, PDGFD, PDIA6, PDS5A, PDS5B, PDXK, PDZD8, PFKP,
PFN1, PHACTR4, PIBF1, PIEZO1, PIGN, PKM, PKP4, PLAAT3, PLCE1, PLD3, PLEKHA6, PLEKHG2, PLIN3, PNISR, POLDIP3, POLK, POLR2I, POTEF, PPM1G, PPP1CC, PPP1R9A, PPP3CC, PRAME, PRC1, PREPL,
PRKDC, PROCR, PRP4K, PRPF40A, PRPF8, PRPS2, PRRC2B, PRRC2C, PRSS23, PSMA1, PSMB6, PSMC4, PSMD2, PTBP1, PTEN, PTMA, PTMS, PTPRA, PTPRJ, PTPRK, PTPRS, RAB10, RAB33B, RABGAP1, RALGAPA2,
RALGAPB, RANBP2, RANBP3, RAP1GDS1, RARS2, RASEF, RBM47, REV3L, RFX7, RGS20, RILPL1, RNASEH1, RNF157, RO60, ROCK1, ROCK2, RPL23A, RPL27, RPL31, RPL35A, RPL7A, RPS12, RPS27L, RPS5, RPS6KA3,
RPSA, RRP1B, RUFY2, RUVBL2, RYBP, S100A10, S100A4, S100A6, SAMTOR, SAR1B, SEC23IP, SEMA3A, SERP1, SERPINH1, SESN3, SET, SETD2, SF3B3, SFRP1, SFT2D2, SIK3, SIPA1L3, SKA2, SKAP2, SKIC3,
SLC25A26, SLC27A2, SLC38A1, SLC7A5, SLK, SMAD5, SMIM44, SNRPB, SNX5, SOCS6, SOS2, SP100, SPTAN1, SPTBN1, SPTLC2, SRGAP2, SSH2, SSRP1, STOM, SUGP2, SUMO2, SUZ12, SYNE2, SYT1, TACC1,
TAPBP, TBCK, TEAD1, TENT4A, TENT5A, TFAM, TIAL1, TIMM50, TJP3, TK1, TKT, TMEM131, TMEM214, TMEM230, TMSB10, TMX4, TNFAIP8, TNPO1, TNPO3, TNS3, TOP2A, TOR1AIP2, TPI1, TPM3, TRA2A,
TRAP1, TRAPPC9, TRIM24, TRIM56, TRIP12, TSEN54, TSPAN15, TSR1, TUBA1B, TUBB, TUT7, UACA, UBA2, UBA3, UBASH3B, UBB, UBC, UBE2L3, UBL4A, UBR5, UBTF, UFD1, ULK4, UNC13B, UQCR11,
USP8, UTRN, VAMP2, VIM, VMP1, VPS13A, VPS13C, VPS72, WBP11, WDPCP, WDR26, WDR72, WWOX, WWTR1, XPO5, XRCC5, YBX3, YWHAB, YWHAE, ZC3H12C, ZC3H14, ZFHX3, ZFR, ZNF326, ZNF609

Down-regulated or lower (500):
DCTPP1, RBMS1, RNF145, SEC23A, SETD7, ANKRD17, UBXN4, NLGN4Y, KPNA1, MAP4, PPIB, RBM39, PDE4D, CD46, RACK1, BCL11B, RPS27, ATP8B1, ALCAM, NECTIN2, SHC1, MEGF9, SREBF2, SBF2, FPGS,
PAWR, VCL, KYNU, DCAF6, PM20D1, RCOR3, PTGES3, PHLPP1, ZNF518A, PACS1, DHDDS, RBM33, RNF19A, AP2A2, RHPN2, MRPL13, CUX1, CPPED1, RPL30, EPRS1, RAP1B, SLC23A1, TBL1X, HS2ST1, NOP2,
RBM23, SELENOI, CYSTM1, TRERF1, OLA1, ARMH3, KANK1, PLEC, MUC5AC, MPRIP, SQSTM1, G3BP2, N4BP1, ATP1B3, USP9X, TCF12, LRMDA, NPC1, INSR, TMED10, MYCBP2, SLC39A11, BTF3L4, AHI1, IGF2BP3,
SKIL, LPGAT1, SMAD2, KCNT2, TUBB6, XRCC6, GRB14, FOXK2, RPS20, TATDN1, FGD6, IER5L, ATP6V0A1, SEC62, CNOT10, OSBPL3, HOMER2, EPC1, TRAF3, CP, ABHD17C, TMCC1, EHBP1, CPT1A, USP36,
SDCCAG8, SLX4IP, RBM6, PDE7A, VGLL4, TGFBR2, TESC, ZWILCH, GNB1, CCDC91, PTK2, CMTM8, LIMD1, MBTPS2, CAMK2D, MAP3K21, TBC1D8, GOLPH3L, MSH2, TNKS, CLU, FGA, ANK3, UBE2D2, SPPL2A,
SLC39A9, RPL8, PRKCSH, AKT3, CAMSAP2, UBP1, EIF3B, CDC42BPA, RANBP17, FLVCR1, ARSD, TMEM117, YWHAQ, ATP9A, ARHGAP26, CD151, MTUS1, STAG2, ZNF33A, FCGBP, MORF4L1, CMTM4, LRP8, UBE2E1, SYAP1,
GGNBP2, DYNC2LI1, RHOBTB3, NLN, THSD4, LRCH3, TOP3A, DENND1A, CHD8, MTCL1, ARL15, OPHN1, LEO1, NR4A1, CCND1, FTL, PLEKHA7, NUFIP2, ANAPC16, COLGALT1, PCBD2, SMOX, LARP1B, KIAA1549, WIPF1,
ST6GAL2, TGOLN2, RERE, RAD51B, RHOBTB1, BIN3, FHIT, NINL, HNRNPC, EHMT1, SLC35F3, NR1D2, RCOR1, ATP1B1, RAB3GAP2, GPCPD1, COMMD10, AUTS2, PMEPA1, RAB11FIP3, UBE4A, AFF4, TCP1, OSMR, DAPK1,
WASHC4, SLC6A4, KLF5, URB1, PLCB4, MYO15B, NBEA, UBAP2, SCAF11, CHD4, CRTC3, FAM168B, EPAS1, HIP1, RUSC2, MYH9, EGFR, TTC3, DTNB, BAIAP2L1, MYO9A, SLC22A3, FGD4, FRY, UBE2K,
DNMBP, APP, TAC4, TBC1D15, TANC2, ROBO1, ATXN2, MUC5B, ZNF207, RASA2, WASHC5, NUP42, POLR2A, FNDC3B, CAB39, RPN1, SMAD6, SUPT6H, PDCD6IP, ITGA3, TMEM263, NTRK3, EIF2AK4, MTCH2, MGST3,
PPP2R2A, DGKD, CFLAR, D2HGDH, FAM120B, CCDC12, CD63, PRKAG1, PHB1, ECE1, YIPF4, SLC71A2, SLC25A43, ARHGAP5, GRAMD1B, SERPINE1, CDC42SE2, SPAG9, KIF13B, ANO10, NOSTRIN, ARHGEF12, PARP4, PRKCA, EFL1,
PIP5K1A, AGR2, LUC7L, AVL9, CCT2, FOXK1, SH3RF1, TTC19, CCDC92, PLAUR, CUL1, VCAN, ABHD12, RPS16, LAMB1, RPL15, PAN3, TALDO1, LNX1, STK24, SMC6, JMJD1C, PLPP2, NRAS, EML4,
USP24, SETBP1, EFNA5, MPG, FADS2, USP15, PNPT1, CRK, BSG, TPM1, SRPK2, NCOA3, ZCCHC7, CHKA, CHORDC1, TMED4, TXNRD1, NVL, WAC, SND1, COASY, FN1, GK5, USP32, PBX1,
CACNA1D, ABI2, CYFIP1, PLD5, CLMN, RRM1, DYNC1H1, ARID4B, MUSK, USP34, ST7L, USP48, RBM25, NCEH1, CSNK2A2, TRIO, HNRNPD, LGALS3BP, USP3, DOCK5, ITPR2, ZMYND8, SSH1, EPB41L2, ATP2A2,
RSL1D1, ZKSCAN1, NPAT, CDK13, LITAF, FAM107B, STEAP2, LRP5, CYP24A1, TMEM135, IQGAP2, ZFYVE9, CCNYL1, ELF2, NUP107, HIF1A, DIS3L, SLC16A4, SMC4, GRAMD1A, PCCA, TNRC6B, UTY, FAF2, SUPT16H,
WWC1, PRKACB, PLEKHA1, CTNNA1, KANSL1, ANKRD30A, ARFGEF3, ADAM10, PABPC1, SREK1, SLC12A2, CLNS1A, RBFOX3, ENSA, PTPN2, TPM4, KIF5B, DNAJC11, MAPK8, COA1, CDK12, SEMA3C, LSM14A, ANKRD27, CMIP,
MED13, BASP1, EVA1C, AP3B1, ERBB3, FBXL17, PTGS2, PMS2, MYO1D, WWP2, PLCB1, DHX57, TRIM33, ARHGEF28, TOB2, BAZ2B, HACD3, UBE2E2, FAM222B, IL6ST, ANKRD18A, SPOP, CA12, RAI14, RPS17,
ATP2B1, PTGR1, CLYBL, PSD3, CCNY, DOCK8, CDC42BPB, ADIPOR2, DCTN2, COQ10B, CALD1, TP53, MYO1E, CYRIB, CADM1, HDGF, TNRC6A, AUP1, RBL2, MAP3K14, KPNA4, XPR1, PYGB, DERA, AGFG1,
RAB5A, MAP3K20, PIR, ATL2, RBPMS, EXT2, TMOD3, SEPTIN6, LARGE1, SREBF1, ABHD18, NUP93, POLR1B, KLHDC2, HSPA9, URI1, NT5C3A, SMAD3, RARS1, MAPK9, RNF213, ZSWIM6, DDX17, ZNF146, ABLIM1,
OSBPL10, P4HB, ZNF638, MGAT5, SLC38A2, LPP, SRSF4, RPL37A, RHEB, RAD18, PRKAA1, DIP2B, CSGALNACT1, ARIH1, CHFR, FTH1, ALDH1A1, HM13, HIPK2, AMOTL1, FLOT1, SHLD1, SGPP1, SSR1, SYNGAP1

Set: A549 THIOTEPA 1ΜM 24H
